JNJ-38877605
Homo sapiens, Enrichr library Proteomics Drug Atlas 2023

Set type: proteins whose abundance changes after treatment with a compound
Resource: https://www.nature.com/articles/s41587-022-01539-0

Up-regulated or higher (140):
ACY1, ADPGK, ALDH1A1, ALDH1A3, AREG, ATG13, ATP7B, AURKB, B2M, BCL2L12, CADPS2, CCDC14, CCNF, CD274, CDON, CDPF1, CENPH, CFAP57, CHAC1, CHCHD4, CHMP3, CLK1, CLTCL1, COMMD8, CREB3L2,
CTDNEP1, CYP1A1, CYP24A1, DEGS1, DENND4B, DHRS3, DLG1, DMAC2L, DNAH6, DONSON, DST, DYRK2, EIF2B4, ELOC, ENTPD7, FAM20C, FGB, FSTL3, GATA2, GDF15, GMDS, GPRC5A, GPX4, GREB1, HAS3,
HERPUD1, HGH1, HINFP, HLA-E, HNRNPA1, HNRNPU, HYKK, ID1, IFITM3, IL17RB, KDELR2, KDM4D, KLHL22, KMT5A, KSR2, LIPT1, LYRM1, MAGEA6, MAGEE1, MAT1A, MET, METTL22, MIDN, MIF4GD, MT2A,
NABP2, NECTIN3, NIPA2, NQO2, NR3C1, NR4A1, NRIP1, PEX5, PIGG, PMFBP1, POLR1D, PROSER2, PSEN2, RDH10, RGPD8, RING1, ROBO3, RPL32, RPL36AL, RPS21, RPS26, S100A4, SHLD2, SLC16A6, SLC38A7,
SLC39A14, SLC3A2, SLC6A8, SNRPD1, SOX7, SPCS1, SPDL1, STOML1, STX1A, TBC1D20, TBX3, TFPI, TLR9, TMEM131L, TMEM14C, TMUB2, TNFRSF21, TRHDE, TRIM35, TSPAN33, TYW2, UPP1, USH2A, VWA1, XBP1,
YBX3, YIF1B, ZCCHC9, ZDHHC23, ZFP37, ZMAT3, ZNF174, ZNF268, ZNF302, ZNF503, ZNF548, ZNF551, ZNF616, ZNF91, ZRSR2

Down-regulated or lower (145):
- SERPINE1 (serpin family E member 1)
- GPC4 (glypican 4)
- MYL6 (myosin light chain 6)
- MTFR1L (mitochondrial fission regulator 1 like)
- CELSR2 (cadherin EGF LAG seven-pass G-type receptor 2)
- INO80D (INO80 complex subunit D)
- SLC38A2 (solute carrier family 38 member 2)
- INAVA (innate immunity activator)
- BID (BH3 interacting domain death agonist)
- CALM2 (calmodulin 2)
- HMGCS1 (3-hydroxy-3-methylglutaryl-CoA synthase 1)
- RUSC2 (RUN and SH3 domain containing 2)
- PRSS23 (serine protease 23)
- ACTBL2 (actin beta like 2)
- RPLP1 (ribosomal protein lateral stalk subunit P1)
- SEC61B (SEC61 translocon subunit beta)
- CLU (clusterin)
- DNAJC14 (DnaJ heat shock protein family (Hsp40) member C14)
- CIAO2B (cytosolic iron-sulfur assembly component 2B)
- MFSD8 (major facilitator superfamily domain containing 8)
- SLC35F3 (solute carrier family 35 member F3)
- RHOQ (ras homolog family member Q)
- LRRCC1 (leucine rich repeat and coiled-coil centrosomal protein 1)
- TIAM2 (TIAM Rac1 associated GEF 2)
- PPP1R8 (protein phosphatase 1 regulatory subunit 8)
- LDLR (low density lipoprotein receptor)
- NLRP1 (NLR family pyrin domain containing 1)
- RHOBTB3 (Rho related BTB domain containing 3)
- PCSK9 (proprotein convertase subtilisin/kexin type 9)
- NAA38 (N-alpha-acetyltransferase 38, NatC auxiliary subunit)
- SQLE (squalene epoxidase)
- CLTB (clathrin light chain B)
- SMO (smoothened, frizzled class receptor)
- NR1D2 (nuclear receptor subfamily 1 group D member 2)
- FBXL15 (F-box and leucine rich repeat protein 15)
- MALRD1 (MAM and LDL receptor class A domain containing 1)
- LRP10 (LDL receptor related protein 10)
- S100A6 (S100 calcium binding protein A6)
- IER3IP1 (immediate early response 3 interacting protein 1)
- CLTA (clathrin light chain A)
- TIPE1 (TNF alpha induced protein 8 like 1)
- MSMO1 (methylsterol monooxygenase 1)
- ANKH (ANKH inorganic pyrophosphate transport regulator)
- IFRD1 (interferon related developmental regulator 1)
- PSMC1 (proteasome 26S subunit, ATPase 1)
- MARCKS (myristoylated alanine rich protein kinase C substrate)
- TACSTD2 (tumor associated calcium signal transducer 2)
- CYP4V2 (cytochrome P450 family 4 subfamily V member 2)
- TOR1AIP2 (torsin 1A interacting protein 2)
- ATP1A4 (ATPase Na+/K+ transporting subunit alpha 4)
- PARD6A (par-6 family cell polarity regulator alpha)
- DUSP6 (dual specificity phosphatase 6)
- SAXO6 (stabilizer of axonemal microtubules 6)
- AZGP1 (alpha-2-glycoprotein 1, zinc-binding)
- APOE (apolipoprotein E)
- SCD (stearoyl-CoA desaturase)
- ARMC5 (armadillo repeat containing 5)
- H4C1 (H4 clustered histone 1)
- ZNF431 (zinc finger protein 431)
- AKT1S1 (AKT1 substrate 1)
- FDFT1 (farnesyl-diphosphate farnesyltransferase 1)
- KLHL5 (kelch like family member 5)
- MERTK (MER proto-oncogene, tyrosine kinase)
- SLC41A2 (solute carrier family 41 member 2)
- MXRA7 (matrix remodeling associated 7)
- ITGB8 (integrin subunit beta 8)
- TOMM5 (translocase of outer mitochondrial membrane 5)
- BRWD3 (bromodomain and WD repeat domain containing 3)
- AHR (aryl hydrocarbon receptor)
- LIME1 (Lck interacting transmembrane adaptor 1)
- GPN2 (GPN-loop GTPase 2)
- ZNF669 (zinc finger protein 669)
- ENTPD2 (ectonucleoside triphosphate diphosphohydrolase 2)
- SMIM12 (small integral membrane protein 12)
- EMP3 (epithelial membrane protein 3 (MAM blood group))
- LIFR (LIF receptor subunit alpha)
- MIEN1 (migration and invasion enhancer 1)
- CAPZB (capping actin protein of muscle Z-line subunit beta)
- DOHH (deoxyhypusine hydroxylase)
- ANKRD24 (ankyrin repeat domain 24)
- SERINC1 (serine incorporator 1)
- HMGCR (3-hydroxy-3-methylglutaryl-CoA reductase)
- FBXO17 (F-box protein 17)
- RGP1 (RGP1 partner of RAB6A GEF complex)
- CCDC102A (coiled-coil domain containing 102A)
- TOP2B (DNA topoisomerase II beta)
- ZKSCAN2 (zinc finger with KRAB and SCAN domains 2)
- HBA1 (hemoglobin subunit alpha 1)
- ELOB (elongin B)
- HECW1 (HECT, C2 and WW domain containing E3 ubiquitin protein ligase 1)
- ZNF250 (zinc finger protein 250)
- RNF4 (ring finger protein 4)
- DUSP5 (dual specificity phosphatase 5)
- CCDC158 (coiled-coil domain containing 158)
- CSNK2B (casein kinase 2 beta)
- DPYD (dihydropyrimidine dehydrogenase)
- PLEKHH2 (pleckstrin homology, MyTH4 and FERM domain containing H2)
- RNF115 (ring finger protein 115)
- RPLP2 (ribosomal protein lateral stalk subunit P2)
- SLC1A1 (solute carrier family 1 member 1)
- MLF2 (myeloid leukemia factor 2)
- PSEN1 (presenilin 1)
- SAMD12 (sterile alpha motif domain containing 12)
- MRPS23 (mitochondrial ribosomal protein S23)
- TTC39A (tetratricopeptide repeat domain 39A)
- ZNF652 (zinc finger protein 652)
- RPL34 (ribosomal protein L34)
- ZC3H12A (zinc finger CCCH-type containing 12A)
- TP53I11 (tumor protein p53 inducible protein 11)
- TP53 (tumor protein p53)
- DOCK11 (dedicator of cytokinesis 11)
- IRF9 (interferon regulatory factor 9)
- CBFA2T2 (CBFA2/RUNX1 partner transcriptional co-repressor 2)
- SULT1C2 (sulfotransferase family 1C member 2)
- MEST (mesoderm specific transcript)
- POLR2L (RNA polymerase II, I and III subunit L)
- CLDN3 (claudin 3)
- LPIN1 (lipin 1)
- ZNF888 (zinc finger protein 888)
- NOTCH3 (notch receptor 3)
- ARFGEF3 (ARFGEF family member 3)
- CCDC57 (coiled-coil domain containing 57)
- COXFA4 (cytochrome c oxidase associated subunit FA4)
- DES (desmin)
- STYK1 (STY kinase 1)
- SH2B3 (SH2B adaptor protein 3)
- TNNC2 (troponin C2, fast skeletal type)
- DNAH5 (dynein axonemal heavy chain 5)
- SOX4 (SRY-box transcription factor 4)
- DNAJB2 (DnaJ heat shock protein family (Hsp40) member B2)
- SBSN (suprabasin)
- GLRX5 (glutaredoxin 5)
- RASSF7 (Ras association domain family member 7)
- TOP2A (DNA topoisomerase II alpha)
- RPL35A (ribosomal protein L35a)
- SLC6A17 (solute carrier family 6 member 17)
- AURKAIP1 (aurora kinase A interacting protein 1)
- PPM1H (protein phosphatase, Mg2+/Mn2+ dependent 1H)
- MICOS10 (mitochondrial contact site and cristae organizing system subunit 10)
- EIPR1 (EARP complex and GARP complex interacting protein 1)
- FRMD5 (FERM domain containing 5)
- MYL3 (myosin light chain 3)
- TRAK1 (trafficking kinesin protein 1)
- CTHRC1 (collagen triple helix repeat containing 1)
- TMT1A (thiol methyltransferase 1A)
